Organism: Homo sapiens
Source: Harmonizome dataset CMAP Signatures of Differentially Expressed Genes for Small Molecules
Set type: small molecule perturbation
Association: gene-small molecule associations by differential expression of gene following small molecule perturbation
Measurement: gene expression by microarray

Increased expression (99):
AGXT, XIST, CHI3L1, EPHB2, TMEM63A, PXDC1, CDC25C, PSD, SMC1A, SLA, KRT31, ARHGDIG, DNAI2, MAPK14, CCN3, NPPA, CLDN16, CERS4, ADAM23, TRA, INO80D, DMBT1, OR10C1, TSKS, SLC16A5,
REG1A, DLL3, PRKCQ, ACVR1B, FSTL3, INKA2, PPP2R3A, KALRN, PLTP, FSTL1, CHRNG, ARHGAP4, BTBD8, RAB3B, FCN2, RHBG, ZIC3, RUNX1T1, SIRT5, TCF3, CELF2, PIGC, GP2, ARL4D, LILRA1,
CSHL1, NIPSNAP3B, YTHDC2, PKNOX2, RUNX1, GLUD2, BCL11A, SYT5, PLEKHA2, ZNF614, PHF7, HFE, SEZ6L, HOXA4, CD80, TAP2, EDDM3B, GALR3, ITPR1, ICAM1, CGA, RANBP1, FBXO21, VWA5A, ODAD2,
SDHB, CTIF, AZGP1, MYT1, MIA2, HIPK3, KMT5A, PPP1R2C, CR1, NOX5, B4GALT6, LCAT, IPCEF1, ING4, GRB10, SLC7A2, RGS4, SLC1A4, CBLIF, TAT, STRN, KLF12, SLC13A1, ARTN

Decreased expression (100):
AFAP1 ALOX5AP APOD ARHGDIB ATAD5 BMP4 CAMKV CCDC69 CCDC85C CD53 CD82 CEP85 CLCN5 CLSPN CRY2 CTC1 DLEU2 DNAH17 DNMT3A ELAVL3 FBXW7 FGL1 FHIP2B FURIN GARRE1
GEMIN8 GPX1 GPX2 HNRNPA3P1 IL15RA IL17RA ITGA3 KDM8 KIF13A KLHL26 LDHB LPAR4 LRFN3 LRRC8E LYL1 LYZ MACF1 MAN2C1 MANBA MFAP2 MFSD11 MPO MSI1 MTERF4 MUC3A
NFKBIB OTUB2 OTUD3 PHLPP1 PLA2G10 PLA2G15 PLD2 PLEKHO2 POLL POMT1 PPP2R3B PPT2 PTPN9 RAB5B RAD54L2 RASAL1 RNF121 RNF170 RNF19A RNPEPL1 RP2 SCAI SCGB2A2 SEMA4D SERPINA5
SERPINF1 SLC68A1 SRD5A3 SRGN SSBP3 STARD3 STARD5 STX1A SUN2 THRAP3 TMUB2 TNS2 TRAIP TRAPPC14 TSC22D4 UBXN6 UNC119 USB1 VAX2 VGF WDCP WDR25 WDR91 ZNF227 ZNF696

Set: fluphenazine-3194
